Elagolix sodium_LOX-IMVI
Homo sapiens, Harmonizome dataset Tahoe Therapeutics Tahoe 100M Perturbation Atlas

Elagolix sodium perturbation in LOX-IMVI cell line (Tahoe Therapeutics)

Set type: drug perturbation
Association: gene-drug perturbation associations by differential expression of gene following drug perturbation
Measurement: gene expression by RNA-seq

Increased expression (100):
HSP90AA1, ACTG1, EEF2, EGR1, HSP90AB1, FLNA, LDHA, LOC112694756, POTEF, HNRNPA2B1, CALM1, HSPA8, SET, MSN, SMAD3, MCL1, INTS6, EIF4G2, LOC102724023, MARCHF4, IMMP2L, STC1, HMGA1, SERPINE1, TBC1D5,
RNF213, NAV1, DYNC1H1, TOP2A, GBE1, ENO1, RPS4X, NDRG1, ZSWIM6, NEDD4L, DDX5, CTNNA1, DOCK1, ITGA6, PFN1, HSPD1, RPL9, PHLDA1, DOCK5, ZBTB20, SLC38A2, DNAJA1, TLN1, HSPH1, FLRT2,
UTRN, RPL21, RAD51B, SORCS2, GOLGB1, APLP2, LAMC1, ASPH, CENPF, PITPNC1, STAU2, OR51B5, FBXL17, SIPA1L1, SAMD3, GLIS3, FTH1, SPTBN1, SQSTM1, FLNB, WWOX, CEP112, TMBIM6, HUWE1, MBNL1,
KLF12, ITGA3, CTIF, PCBP2, TAPBP, MICAL2, SPARC, DPYD, BABAM2, CD44, ATXN1, LRBA, MKI67, KIAA1328, PRELID2, FOS, LOXL2, PRH1, MYH9, PSD3, RASAL2, BLTP1, FN1, AP2M1, ZC3HAV1

Decreased expression (100):
GAPDH DTNA EXT1 LSAMP RUNX1 MYO10 HSP90B1 ELL2 MMP12 ADAMTS6 RPS6 AKAP12 EFNA5 KDM3A PTK2 APBB2 PHACTR1 SPAG9 WSB1 PBX3 GPC6 CDK17 SMURF2 UBR5 EPB41L2
HSPA5 P4HA1 NTM ERRFI1 TRIO ADAM9 SLC8A1 ATP13A3 HAS2 ANXA2 PLEKHA5 WDR45B RPL23 MAP3K20 RPLP1 SBF2 YBX3 RBM39 CNOT2 KMT2C GOLGA4 ARPC2 SUPT3H MAP4 PRKG1
RAB1A WDR43 APP MARCHF6 MCTP1 TPT1 EIF1 NAMPT PGK1 PPFIA1 RLF NUP58 NPC1 RABGEF1 FTL BMPR2 BMAL2 DSCAM PAWR VCL ABL2 JMJD1C MSR1 KPNB1 CDH13
RASA2 PARD3 RPS27A PTMA CFAP251 MALT1 KDM2A TMSB10 SRGAP1 RPLP2 ADAM19 BIRC6 ZFAND3 RAB6A BTAF1 TAF1D NF1 POLR2A ARID2 VEZT RPS24 KLF7 RPS13 RB1CC1 RND3
